Organism: Homo sapiens
Source: Enrichr library LINCS L1000 Chem Pert
Set type: genes differentially expressed after treatment with a drug or compound
Resource: https://clue.io/

Up-regulated or higher (36):
BET1, SPAG7, CALM1, FGA, CYP2A7, ARHGAP35, RNASEH2A, PLXDC1, SQLE, PLXNA1, SNCA, ATP2A3, APEH, CDK1, CHRDL1, CDC45, SMYD3, AURKA, HOMER2, IQGAP1, SYK, CASP6, SSTR3, ERC2, C5,
NPRL2, AKT1, COPZ2, XBP1, ARID5B, SLC22A1, CASP10, SLC3A2, CDKN2D, ARHGAP25, APOE

Down-regulated or lower (16):
- H2BC8 (H2B clustered histone 8)
- CEP290 (centrosomal protein 290)
- ACOT7 (acyl-CoA thioesterase 7)
- CNOT4 (CCR4-NOT transcription complex subunit 4)
- SMNDC1 (survival motor neuron domain containing 1)
- INPP5D (inositol polyphosphate-5-phosphatase D)
- LAMB1 (laminin subunit beta 1)
- FRMPD4 (FERM and PDZ domain containing 4)
- IPO7 (importin 7)
- ARL6IP1 (ARL6 interacting reticulophagy regulator 1)
- AKAP9 (A-kinase anchoring protein 9)
- DTNB (dystrobrevin beta)
- APC2 (APC regulator of Wnt signaling pathway 2)
- SLCO5A1 (solute carrier organic anion transporter family member 5A1)
- KLHL26 (kelch like family member 26)
- CALCRL (calcitonin receptor like receptor)

Gene set: CPC019 VCAP 24H-BRD-A00420644-10.0
